Organism: Homo sapiens
Source: Harmonizome dataset LINCS L1000 CMAP Signatures of Differentially Expressed Genes for Small Molecules
Set type: small molecule perturbation
Association: gene-small molecule associations by differential expression of gene following small molecule perturbation
Measurement: gene expression by L1000 assay

Increased expression (8):
CSGALNACT1 MAN1A1 MBOAT7 MT1M PLPP3 PLPPR1 TBC1D9 TMT1A

Decreased expression (15):
ALCAM, EIF1AY, PNMA2, KDM5D, TUBB2B, DDC, PTHLH, DLK1, ALOX5AP, CX3CR1, CALCA, PTGER4, DDX3Y, RPS4Y1, FCGBP

Set: BRD-K14221570_Benzopurpurin (B)_VCAP_24.0_h_10.0_um
